lumicolchicine-4195
Homo sapiens, Harmonizome dataset CMAP Signatures of Differentially Expressed Genes for Small Molecules

Set type: small molecule perturbation
Association: gene-small molecule associations by differential expression of gene following small molecule perturbation
Measurement: gene expression by microarray

Increased expression (100):
- ACVR1B (activin A receptor type 1B)
- CATSPERZ (catsper channel auxiliary subunit zeta)
- TAOK1 (TAO kinase 1)
- TEX14 (testis expressed 14, intercellular bridge forming factor)
- SERPINB9 (serpin family B member 9)
- ADAM12 (ADAM metallopeptidase domain 12)
- FLJ11292
- RPL23AP53 (ribosomal protein L23a pseudogene 53)
- IFNA16 (interferon alpha 16)
- FSCN3 (fascin actin-bundling protein 3)
- DHRS9 (dehydrogenase/reductase 9)
- EPS8L1 (EPS8 signaling adaptor L1)
- ACADS (acyl-CoA dehydrogenase short chain)
- SYT12 (synaptotagmin 12)
- LRRFIP1 (LRR binding FLII interacting protein 1)
- PDGFA (platelet derived growth factor subunit A)
- MLLT3 (MLLT3 super elongation complex subunit)
- NOD1 (nucleotide binding oligomerization domain containing 1)
- TRIM45 (tripartite motif containing 45)
- DEFA4 (defensin alpha 4)
- CLDN8 (claudin 8)
- NEO1 (neogenin 1)
- CCDC71 (coiled-coil domain containing 71)
- ATP11A (ATPase phospholipid transporting 11A)
- DKFZP434C153
- BIRC7 (baculoviral IAP repeat containing 7)
- GAP43 (growth associated protein 43)
- UBE3A (ubiquitin protein ligase E3A)
- ULBP1 (UL16 binding protein 1)
- DOK4 (docking protein 4)
- BRF1 (BRF1 general transcription factor IIIB subunit)
- NAB1 (NGFI-A binding protein 1)
- SCGB1A1 (secretoglobin family 1A member 1)
- ZFP64 (ZFP64 zinc finger protein)
- PPBP (pro-platelet basic protein)
- TSPAN8 (tetraspanin 8)
- HROB (homologous recombination factor with OB-fold)
- GPR17 (G protein-coupled receptor 17)
- ACOT11 (acyl-CoA thioesterase 11)
- DOHH (deoxyhypusine hydroxylase)
- ZC2HC1C (zinc finger C2HC-type containing 1C)
- RXRB (retinoid X receptor beta)
- WFDC2 (WAP four-disulfide core domain 2)
- RREB1 (ras responsive element binding protein 1)
- DNAJC4 (DnaJ heat shock protein family (Hsp40) member C4)
- MPL (MPL proto-oncogene, thrombopoietin receptor)
- APC (APC regulator of Wnt signaling pathway)
- C8orf44 (chromosome 8 putative open reading frame 44)
- HOXD1 (homeobox D1)
- EFEMP2 (EGF-like fibulin extracellular matrix protein 2)
- N4BP2L2 (NEDD4 binding protein 2 like 2)
- RARB (retinoic acid receptor beta)
- RFPL3S (RFPL3 antisense)
- CEL (carboxyl ester lipase)
- RAB31 (RAB31, member RAS oncogene family)
- PSD4 (pleckstrin and Sec7 domain containing 4)
- NF1 (neurofibromin 1)
- PTCH1 (patched 1)
- ZMIZ2 (zinc finger MIZ-type containing 2)
- SUZ12P1 (SUZ12 pseudogene 1)
- APOE (apolipoprotein E)
- CRY2 (cryptochrome circadian regulator 2)
- CLCN7 (Cl-/H+ antiporter 7)
- TTC22 (tetratricopeptide repeat domain 22)
- LYPD3 (LY6/PLAUR domain containing 3)
- RPS14 (ribosomal protein S14)
- ZNF606 (zinc finger protein 606)
- DCAF1 (DDB1 and CUL4 associated factor 1)
- PDPR (pyruvate dehydrogenase phosphatase regulatory subunit)
- THOC5 (THO complex subunit 5)
- APAF1 (apoptotic peptidase activating factor 1)
- ZBTB20 (zinc finger and BTB domain containing 20)
- ABCC3 (ATP binding cassette subfamily C member 3)
- DHODH (dihydroorotate dehydrogenase (quinone))
- NPEPL1 (aminopeptidase like 1)
- FOXD2 (forkhead box D2)
- ATF7IP (activating transcription factor 7 interacting protein)
- RPL35A (ribosomal protein L35a)
- RAPGEF2 (Rap guanine nucleotide exchange factor 2)
- APPBP2 (amyloid beta precursor protein binding protein 2)
- MAPK8 (mitogen-activated protein kinase 8)
- CEACAM3 (CEA cell adhesion molecule 3)
- CXCR4 (C-X-C motif chemokine receptor 4)
- CES3 (carboxylesterase 3)
- SERPINB3 (serpin family B member 3)
- IFFO1 (intermediate filament family orphan 1)
- EPS8L3 (EPS8 signaling adaptor L3)
- JHY (junctional cadherin complex regulator)
- MAPK11 (mitogen-activated protein kinase 11)
- SQSTM1 (sequestosome 1)
- XYLT1 (xylosyltransferase 1)
- SULT2B1 (sulfotransferase family 2B member 1)
- SPTBN1 (spectrin beta, non-erythrocytic 1)
- ADGRL3 (adhesion G protein-coupled receptor L3)
- PGLYRP1 (peptidoglycan recognition protein 1)
- VWA5A (von Willebrand factor A domain containing 5A)
- PPP2R2B (protein phosphatase 2 regulatory subunit Bbeta)
- H4C3 (H4 clustered histone 3)
- ACSBG1 (acyl-CoA synthetase bubblegum family member 1)
- TAF1C (TATA-box binding protein associated factor, RNA polymerase I subunit C)

Decreased expression (96):
- ACE (angiotensin I converting enzyme)
- ADAM2 (ADAM metallopeptidase domain 2)
- ANKRD2 (ankyrin repeat domain 2)
- ARHGAP22 (Rho GTPase activating protein 22)
- ARHGEF26 (Rho guanine nucleotide exchange factor 26)
- C22orf46P (chromosome 22 open reading frame 46, pseudogene)
- C8A (complement C8 alpha chain)
- CAMKMT (calmodulin-lysine N-methyltransferase)
- CASP5 (caspase 5)
- CASS4 (Cas scaffold protein family member 4)
- CBX8 (chromobox 8)
- CCDC85C (coiled-coil domain containing 85C)
- CINP (cyclin dependent kinase 2 interacting protein)
- CISH (cytokine inducible SH2 containing protein)
- CLDN1 (claudin 1)
- CLTCL1 (clathrin heavy chain like 1)
- CNN1 (calponin 1)
- DDN (dendrin)
- DSPP (dentin sialophosphoprotein)
- EBF2 (EBF transcription factor 2)
- ERN2 (endoplasmic reticulum to nucleus signaling 2)
- FBXO2 (F-box protein 2)
- FGF23 (fibroblast growth factor 23)
- FKBP5 (FKBP prolyl isomerase 5)
- FRMPD1 (FERM and PDZ domain containing 1)
- GSTA3 (glutathione S-transferase alpha 3)
- GTF2I (general transcription factor IIi)
- H2AC15 (H2A clustered histone 15)
- HOXA6 (homeobox A6)
- IBA57 (iron-sulfur cluster assembly factor IBA57)
- IFT140 (intraflagellar transport 140)
- IRF2BP1 (interferon regulatory factor 2 binding protein 1)
- ITGB7 (integrin subunit beta 7)
- KANSL3 (KAT8 regulatory NSL complex subunit 3)
- KHDRBS2 (KH RNA binding domain containing, signal transduction associated 2)
- KLF13 (KLF transcription factor 13)
- KRT20 (keratin 20)
- LIME1 (Lck interacting transmembrane adaptor 1)
- LOC100287590
- LOC157562
- LPAR3 (lysophosphatidic acid receptor 3)
- LRP3 (LDL receptor related protein 3)
- LRRC61 (leucine rich repeat containing 61)
- LY6D (lymphocyte antigen 6 family member D)
- MAP4K2 (mitogen-activated protein kinase kinase kinase kinase 2)
- MFGE8 (milk fat globule EGF and factor V/VIII domain containing)
- MGP (matrix Gla protein)
- MN1 (MN1 proto-oncogene, transcriptional regulator)
- MRPL41 (mitochondrial ribosomal protein L41)
- MTSS2 (MTSS I-BAR domain containing 2)
- MYL9 (myosin light chain 9)
- MYO15A (myosin XVA)
- MYOZ3 (myozenin 3)
- NOCT (nocturnin)
- NT5M (5',3'-nucleotidase, mitochondrial)
- NUP62CL (nucleoporin 62 C-terminal like)
- ODF2 (outer dense fiber of sperm tails 2)
- OR2F1 (olfactory receptor family 2 subfamily F member 1)
- PADI1 (peptidyl arginine deiminase 1)
- PCDH12 (protocadherin 12)
- PDE6C (phosphodiesterase 6C)
- POM121 (POM121 transmembrane nucleoporin)
- PPP2R3B (protein phosphatase 2 regulatory subunit B''beta)
- PRB3 (proline rich protein BstNI subfamily 3)
- PROX1 (prospero homeobox 1)
- PRSS53 (serine protease 53)
- PTPN14 (protein tyrosine phosphatase non-receptor type 14)
- RAB3IL1 (RAB3A interacting protein like 1)
- RAPGEFL1 (Rap guanine nucleotide exchange factor like 1)
- RAPSN (receptor associated protein of the synapse)
- RTL8A (retrotransposon Gag like 8A)
- SAYSD1 (SAYSVFN motif domain containing 1)
- SBNO2 (strawberry notch homolog 2)
- SCIN (scinderin)
- SERGEF (secretion regulating guanine nucleotide exchange factor)
- SLC9A2 (solute carrier family 9 member A2)
- SLC9A3 (solute carrier family 9 member A3)
- SOX21 (SRY-box transcription factor 21)
- SPATA1 (spermatogenesis associated 1)
- SPTBN2 (spectrin beta, non-erythrocytic 2)
- SUGCT (succinyl-CoA:glutarate-CoA transferase)
- SULT1B1 (sulfotransferase family 1B member 1)
- TAF4B (TATA-box binding protein associated factor 4b)
- TIMP4 (TIMP metallopeptidase inhibitor 4)
- TINAGL1 (tubulointerstitial nephritis antigen like 1)
- TMEM212 (transmembrane protein 212)
- TMPRSS4 (transmembrane serine protease 4)
- TOP6BL (TOP6B like initiator of meiotic double strand breaks)
- TTLL1 (TTL family tubulin polyglutamylase complex subunit L1)
- TUBA3C (tubulin alpha 3c)
- TXLNG (taxilin gamma)
- XAB2 (XPA binding protein 2)
- YOD1 (YOD1 deubiquitinase)
- ZCWPW1 (zinc finger CW-type and PWWP domain containing 1)
- ZNF415 (zinc finger protein 415)
- ZNF665 (zinc finger protein 665)
